Gene list: TAK-733_LoVo
Species: Homo sapiens
Database: Harmonizome dataset Tahoe Therapeutics Tahoe 100M Perturbation Atlas
Description: TAK-733 perturbation in LoVo cell line (Tahoe Therapeutics)
Set type: drug perturbation
Association: gene-drug perturbation associations by differential expression of gene following drug perturbation
Measurement: gene expression by RNA-seq

Increased expression (100):
- EEF2 (eukaryotic translation elongation factor 2)
- HSPA8 (heat shock protein family A (Hsp70) member 8)
- FAT1 (FAT atypical cadherin 1)
- PABPC1 (poly(A) binding protein cytoplasmic 1)
- EEF1A1 (eukaryotic translation elongation factor 1 alpha 1)
- EXT1 (exostosin glycosyltransferase 1)
- RPL3 (ribosomal protein L3)
- MB21D2 (Mab-21 domain containing 2)
- HNRNPA1 (heterogeneous nuclear ribonucleoprotein A1)
- HSP90AA1 (heat shock protein 90 alpha family class A member 1)
- INTS6 (integrator complex subunit 6)
- TIPARP (TCDD inducible poly(ADP-ribose) polymerase)
- MYH9 (myosin heavy chain 9)
- LOC102724023 (glutamine amidotransferase class 1 domain containing 3B)
- RACK1 (receptor for activated C kinase 1)
- NEDD4L (NEDD4 like E3 ubiquitin protein ligase)
- HIVEP2 (HIVEP zinc finger 2)
- PARD3B (par-3 family cell polarity regulator beta)
- SRRM2 (serine/arginine repetitive matrix 2)
- HSPA9 (heat shock protein family A (Hsp70) member 9)
- LOC112694756 (uncharaterized LOC112694756)
- SF3B1 (splicing factor 3b subunit 1)
- CANX (calnexin)
- VEGFA (vascular endothelial growth factor A)
- BNIP3L (BCL2 interacting protein 3 like)
- PLEC (plectin)
- TNIP1 (TNFAIP3 interacting protein 1)
- HSP90AB1 (heat shock protein 90 alpha family class B member 1)
- TRIM2 (tripartite motif containing 2)
- ZSWIM6 (zinc finger SWIM-type containing 6)
- WNK1 (WNK lysine deficient protein kinase 1)
- KMT2D (lysine methyltransferase 2D)
- SPTAN1 (spectrin alpha, non-erythrocytic 1)
- CRIM1 (cysteine rich transmembrane BMP regulator 1)
- SPTBN1 (spectrin beta, non-erythrocytic 1)
- UGT1A6 (UDP glucuronosyltransferase family 1 member A6)
- DSCAM (DS cell adhesion molecule)
- BRD2 (bromodomain containing 2)
- AEBP2 (AE binding protein 2)
- EIF4A2 (eukaryotic translation initiation factor 4A2)
- GALNT5 (polypeptide N-acetylgalactosaminyltransferase 5)
- CCNYL1 (cyclin Y like 1)
- LOC105378220
- ARRDC3 (arrestin domain containing 3)
- DNAJA1 (DnaJ heat shock protein family (Hsp40) member A1)
- HSPH1 (heat shock protein family H (Hsp110) member 1)
- HUWE1 (HECT, UBA and WWE domain containing E3 ubiquitin protein ligase 1)
- CCSER1 (coiled-coil serine rich protein 1)
- TMED2 (transmembrane p24 trafficking protein 2)
- TUFT1 (tuftelin 1)
- PLK2 (polo like kinase 2)
- PIK3R3 (phosphoinositide-3-kinase regulatory subunit 3)
- CREBBP (CREB binding lysine acetyltransferase)
- LRRC23 (leucine rich repeat containing 23)
- P4HB (prolyl 4-hydroxylase subunit beta)
- BHLHE40 (basic helix-loop-helix family member e40)
- SQSTM1 (sequestosome 1)
- ADAR (adenosine deaminase RNA specific)
- FUS (FUS DNA/RNA binding protein)
- PLOD2 (procollagen-lysine,2-oxoglutarate 5-dioxygenase 2)
- APLP2 (amyloid beta precursor like protein 2)
- RUNX1 (RUNX family transcription factor 1)
- SMAD3 (SMAD family member 3)
- SORL1 (sortilin related receptor 1)
- PGM3 (phosphoglucomutase 3)
- CEMIP2 (cell migration inducing hyaluronidase 2)
- ATF3 (activating transcription factor 3)
- NEBL (nebulette)
- LGR4 (leucine rich repeat containing G protein-coupled receptor 4)
- PHF3 (PHD finger protein 3)
- CYP1B1 (cytochrome P450 family 1 subfamily B member 1)
- SNRNP200 (small nuclear ribonucleoprotein U5 subunit 200)
- MTUS1 (microtubule associated scaffold protein 1)
- HNRNPH1 (heterogeneous nuclear ribonucleoprotein H1)
- PDZD8 (PDZ domain containing 8)
- NDRG1 (N-myc downstream regulated 1)
- DUSP4 (dual specificity phosphatase 4)
- RPS18 (ribosomal protein S18)
- SEMA3C (semaphorin 3C)
- FTH1 (ferritin heavy chain 1)
- CABLES1 (Cdk5 and Abl enzyme substrate 1)
- SBNO1 (strawberry notch homolog 1)
- LHFPL2 (LHFPL tetraspan subfamily member 2)
- NFE2L2 (NFE2 like bZIP transcription factor 2)
- PRPF8 (pre-mRNA processing factor 8)
- NONO (non-POU domain containing octamer binding)
- ABTB2 (ankyrin repeat and BTB domain containing 2)
- TTC3 (tetratricopeptide repeat domain 3)
- MEF2C (myocyte enhancer factor 2C)
- NFKBIZ (NFKB inhibitor zeta)
- RIPK4 (receptor interacting serine/threonine kinase 4)
- MAP3K8 (mitogen-activated protein kinase kinase kinase 8)
- PHLPP2 (PH domain and leucine rich repeat protein phosphatase 2)
- ATXN1 (ataxin 1)
- ADGRF1 (adhesion G protein-coupled receptor F1)
- DDX17 (DEAD-box helicase 17)
- PPP1R15A (protein phosphatase 1 regulatory subunit 15A)
- LPP (LIM domain containing preferred translocation partner in lipoma)
- CDH17 (cadherin 17)
- DYNC1H1 (dynein cytoplasmic 1 heavy chain 1)

Decreased expression (100):
CD55, GPRC5A, THSD4, RPLP1, TMSB10, FLNB, PTMA, ITGA2, ANXA2, EZR, MSI2, PDE4D, GAPDH, RPS6, ITGA6, PTPRR, SERPINB5, RPS19, CALB1, TPT1, DSG3, LGR5, LRRFIP1, RPL34, RPS24,
IL1RAPL1, SLCO1B3, RAP1B, RPL35A, EPS8, ACTN4, UBE2H, YWHAZ, LAMA4, RHPN2, RPLP2, SERPINB1, RBM25, FOXO1, PRSS3, GMDS, STAT1, F3, VCL, KLF3, FBXO11, P3H2, FERMT1, RPS21, PERP,
PPP3CA, S100A6, PKP2, PARP14, PKM, SEMA4B, BAIAP2L1, LAMB3, SLC7A11, AKAP13, ACTG1, NPSR1, CDC42BPA, RPS14, RPL23, RPS29, JMJD1C, RIGI, IFI6, PLAUR, C6orf132, DDX60L, RPL12, AOPEP, RPS25,
RABGAP1L, NT5C2, RPS6KA5, CD9, PSD3, RPS23, MCU, PPFIBP1, RPL27A, S100A10, ANXA11, DSG2, RPL28, RPL19, TMCC1, PITPNC1, SH3D19, EMP1, RPS16, CLDN4, COBL, S100A9, MAML2, PCDHB16, B4GALNT3
